Gene list: pioglitazone-6893
Species: Homo sapiens
Database: Harmonizome dataset CMAP Signatures of Differentially Expressed Genes for Small Molecules
Set type: small molecule perturbation
Association: gene-small molecule associations by differential expression of gene following small molecule perturbation
Measurement: gene expression by microarray

Increased expression (98):
ACTN2, ADM, ANGPTL4, APBB2, AQP3, ARID1A, ARMC6, ATP10A, BTN3A1, CCDC57, CCNA1, CDC5L, CDH7, CDK13, CEACAM1, CHST11, CPS1, CRYBA2, CSF1, DLX2, DSC2, ELF3, ELOA2, ELOVL4, EPB41L4B,
ETNK1, FABP4, FLI1, FYB1, FZD5, GK, GLB1L2, GNAO1, GRSF1, IL1B, INO80B, IRS2, ITGA2, ITK, ITPR1, JUN, KLF4, LAMA4, LPAR2, LPIN1, LRRN2, MFSD6, MGC12488, MTAP, MTM1,
MYC, NFE2L3, NFKBIB, NPY2R, NSD3, NUDCD3, OAS1, PHLDA3, PIDD1, PLIN2, PLK3, PRKAG2, PRKCD, PTGER2, PTPN2, RAD51D, REC8, RGCC, RGS14, RGS4, RHOB, RNF122, RNF126P1, RPAIN, SATB2,
SCAMP1, SCN9A, SDC2, SEC23A, SERPINB3, SFI1, SIK1, SIRT3, SIX2, SLC30A1, SRPK2, SSX1, STARD5, SULT1A2, TFDP3, TGFA, TNFRSF21, TPM1, TWSG1, UBE4B, WAS, WDFY3, ZNF75D

Decreased expression (99):
- ZNF32 (zinc finger protein 32)
- BBC3 (BCL2 binding component 3)
- PTPRH (protein tyrosine phosphatase receptor type H)
- CXCL1 (C-X-C motif chemokine ligand 1)
- YJU2 (YJU2 splicing factor homolog)
- ZNF862 (zinc finger protein 862)
- APBB1 (amyloid beta precursor protein binding family B member 1)
- C1R (complement C1r)
- EPN1 (epsin 1)
- SLC46A3 (solute carrier family 46 member 3)
- ASB8 (ankyrin repeat and SOCS box containing 8)
- CEL (carboxyl ester lipase)
- UNC119 (unc-119 lipid binding chaperone)
- CCN2 (cellular communication network factor 2)
- SMPDL3B (sphingomyelin phosphodiesterase acid like 3B)
- ARSA (arylsulfatase A)
- EGFL7 (EGF like domain multiple 7)
- NDE1 (nudE neurodevelopment protein 1)
- PSENEN (presenilin enhancer, gamma-secretase subunit)
- THBS3 (thrombospondin 3)
- KIAA0513 (KIAA0513)
- AURKC (aurora kinase C)
- TTC31 (tetratricopeptide repeat domain 31)
- COLGALT2 (collagen beta(1-O)galactosyltransferase 2)
- TLR2 (toll like receptor 2)
- CCR9 (C-C motif chemokine receptor 9)
- NSUN6 (NOP2/Sun RNA methyltransferase 6)
- AIM2 (absent in melanoma 2)
- SMARCD3 (SWI/SNF related BAF chromatin remodeling complex subunit D3)
- MXD3 (MAX dimerization protein 3)
- PLK2 (polo like kinase 2)
- KCNJ2 (potassium inwardly rectifying channel subfamily J member 2)
- FRS2 (fibroblast growth factor receptor substrate 2)
- THNSL1 (threonine synthase like 1)
- OTUB2 (OTU deubiquitinase, ubiquitin aldehyde binding 2)
- MOXD1 (monooxygenase DBH like 1)
- PLCB3 (phospholipase C beta 3)
- TGFB3 (transforming growth factor beta 3)
- ZNF41 (zinc finger protein 41)
- MRPL52 (mitochondrial ribosomal protein L52)
- ALOX12P2 (arachidonate 12-lipoxygenase pseudogene 2)
- SUZ12P1 (SUZ12 pseudogene 1)
- PIP (prolactin induced protein)
- CPNE7 (copine 7)
- ARPIN (actin related protein 2/3 complex inhibitor)
- BEND5 (BEN domain containing 5)
- LPAR6 (lysophosphatidic acid receptor 6)
- ZNF74 (zinc finger protein 74)
- PCDHGB5 (protocadherin gamma subfamily B, 5)
- MAP3K14 (mitogen-activated protein kinase kinase kinase 14)
- RUNX1-IT1 (RUNX1 intronic transcript 1)
- TCIRG1 (T cell immune regulator 1, ATPase H+ transporting V0 subunit a3)
- ZFHX2 (zinc finger homeobox 2)
- RAB17 (RAB17, member RAS oncogene family)
- ZNF767P (zinc finger family member 767, pseudogene)
- RBM23 (RNA binding motif protein 23)
- ADGRB2 (adhesion G protein-coupled receptor B2)
- SLC39A7 (solute carrier family 39 member 7)
- H1-3 (H1.3 linker histone, cluster member)
- ZNF76 (zinc finger protein 76)
- BMP4 (bone morphogenetic protein 4)
- SMA4
- PODXL2 (podocalyxin like 2)
- DLL3 (delta like canonical Notch ligand 3)
- KCNS3 (potassium voltage-gated channel modifier subfamily S member 3)
- TMEM156 (transmembrane protein 156)
- STAG3L4 (STAG3 cohesin complex component like 4 (pseudogene))
- SLC16A10 (solute carrier family 16 member 10)
- KIFC1 (kinesin family member C1)
- P3H2 (prolyl 3-hydroxylase 2)
- KRT15 (keratin 15)
- C3 (complement C3)
- METTL25B (methyltransferase like 25B)
- HDAC7 (histone deacetylase 7)
- TNS2 (tensin 2)
- SPRY1 (sprouty RTK signaling antagonist 1)
- BCAS3 (BCAS3 microtubule associated cell migration factor)
- ABI3BP (ABI family member 3 binding protein)
- CD82 (CD82 molecule)
- APOH (apolipoprotein H)
- SLC31A2 (solute carrier family 31 member 2)
- CHRNA10 (cholinergic receptor nicotinic alpha 10 subunit)
- ADAM29 (ADAM metallopeptidase domain 29)
- GRPR (gastrin releasing peptide receptor)
- ERMAP (erythroblast membrane associated protein (Scianna blood group))
- B3GALT4 (beta-1,3-galactosyltransferase 4)
- IL17RB (interleukin 17 receptor B)
- APOBEC3C (apolipoprotein B mRNA editing enzyme catalytic subunit 3C)
- SCEL (sciellin)
- TNFSF15 (TNF superfamily member 15)
- CINP (cyclin dependent kinase 2 interacting protein)
- ACP2 (acid phosphatase 2, lysosomal)
- AP1S1 (adaptor related protein complex 1 subunit sigma 1)
- LMNB1 (lamin B1)
- FZD8 (frizzled class receptor 8)
- CLIC3 (CLIC family member 3)
- PIN1P1 (peptidylprolyl cis/trans isomerase, NIMA-interacting 1 pseudogene 1)
- PTGFR (prostaglandin F receptor)
- ITGA8 (integrin subunit alpha 8)
